Gene list: CPC006 A375 24H-mk-2206-10.0
Species: Homo sapiens
Database: Enrichr library LINCS L1000 Chem Pert
Set type: genes differentially expressed after treatment with a drug or compound
Resource: https://clue.io/

Up-regulated or higher (104):
PYCR3 TMEM106C BATF DSG2 ATF2 CAPN9 PLEKHH3 ARID4B CHRND CDS2 CLEC1B THAP1 ACBD3 ZNF329 EIF1AX TENT4A CCDC30 DENR CIZ1 NR3C1 CAPN10 CBLL1 OGFRL1 RUFY3 CDK2
NPR2 COL1A1 CR2 DCAF6 CCL8 TM9SF1 ALG12 CYP2E1 CLPX FCER1G NPR1 EI24 CACNA1D GINS2 CRISP1 CBFA2T2 TALDO1 CSNK1A1 CLTA GNAI3 KIAA0509 PTGER4 EP400 HAVCR1 MARS1
CDC45 DUSP22 EPRS1 IGF1R TRIM2 ARHGAP28 CASP6 RAP2A DLGAP4 GHR NPM1 RELB CLCN7 GMNN ABHD5 MSH6 IFT122 ABR STK10 GRAMD2B FOXM1 IL22RA1 DTNA BRD3OS GPR12
OXA1L TANC2 CACYBP NOTCH1 ZNF592 CHRDL1 AFF1 CA12 KCNMA1 UCP3 TDRD3 HNRNPF MX2 DBH HUS1 LINC00115 AP1S1 NAXD GNG5 CYP4A11 DNAJC9 CDC20 ASAP2 CIAPIN1 CFAP45
ABL1 DLGAP1 FZD9 EPPK1

Down-regulated or lower (58):
- HMG20B (high mobility group 20B)
- CDKN2D (cyclin dependent kinase inhibitor 2D)
- ATP6V1D (ATPase H+ transporting V1 subunit D)
- EED (embryonic ectoderm development)
- CEACAM21 (CEA cell adhesion molecule 21)
- SLC37A4 (solute carrier family 37 member 4)
- FERMT2 (FERM domain containing kindlin 2)
- HSPH1 (heat shock protein family H (Hsp110) member 1)
- MBNL1 (muscleblind like splicing regulator 1)
- ATP8B4 (ATPase phospholipid transporting 8B4 (putative))
- MELK (maternal embryonic leucine zipper kinase)
- VCAN (versican)
- CLSTN1 (calsyntenin 1)
- CDC14A (cell division cycle 14A)
- FOLH1 (folate hydrolase 1)
- REX1BD (required for excision 1-B domain containing)
- RNH1 (ribonuclease/angiogenin inhibitor 1)
- CDKL5 (cyclin dependent kinase like 5)
- GPX7 (glutathione peroxidase 7)
- ABCD1 (ATP binding cassette subfamily D member 1)
- CNOT4 (CCR4-NOT transcription complex subunit 4)
- BACH1 (BTB domain and CNC homolog 1)
- ALOX12 (arachidonate 12-lipoxygenase, 12S type)
- DYNLL1 (dynein light chain LC8-type 1)
- LAMA3 (laminin subunit alpha 3)
- ALDOB (aldolase, fructose-bisphosphate B)
- ZNF862 (zinc finger protein 862)
- PTPRC (protein tyrosine phosphatase receptor type C)
- ATF7IP (activating transcription factor 7 interacting protein)
- ARFIP1 (ARF interacting protein 1)
- SACK1E (scaffolding CK1 anchoring protein E)
- AHNAK (AHNAK nucleoprotein)
- CDH18 (cadherin 18)
- FIRRM (FIGNL1 interacting regulator of recombination and mitosis)
- ADAM3A (ADAM metallopeptidase domain 3A (pseudogene))
- APP (amyloid beta precursor protein)
- GGTLC2 (gamma-glutamyltransferase light chain 2)
- FXYD3 (FXYD domain containing ion transport regulator 3)
- AMD1 (adenosylmethionine decarboxylase 1)
- GRN (granulin precursor)
- AMH (anti-Mullerian hormone)
- CXCL13 (C-X-C motif chemokine ligand 13)
- ARSL (arylsulfatase L)
- APBA1 (amyloid beta precursor protein binding family A member 1)
- STAT5B (signal transducer and activator of transcription 5B)
- GABRG2 (gamma-aminobutyric acid type A receptor subunit gamma2)
- FAM215A (family with sequence similarity 215 member A)
- COL4A6 (collagen type IV alpha 6 chain)
- ARL1 (ARF like GTPase 1)
- ALAD (aminolevulinate dehydratase)
- NCOA3 (nuclear receptor coactivator 3)
- ATP2A3 (ATPase sarcoplasmic/endoplasmic reticulum Ca2+ transporting 3)
- BTD (biotinidase)
- HAMP (hepcidin antimicrobial peptide)
- GNB3 (G protein subunit beta 3)
- ANXA3 (annexin A3)
- CDC42EP1 (CDC42 effector protein 1)
- CIAO3 (cytosolic iron-sulfur assembly component 3)
